# LY-294002-6198

Organism: Homo sapiens
Source: Enrichr library Old CMAP
Set type: genes differentially expressed after treatment with a drug or compound
Resource: http://www.broadinstitute.org/cmap/

Up-regulated or higher (100):
ABI2, ADARB1, ADRA1A, AIRE, BCL2L1, BICD1, BIRC3, CASP4, CCL27, CD59, CD79A, CDX1, CEMIP2, CEP135, CEP162, CLTA, COXFA4L2, DNAJC1, DRC4, DUSP13B, DYNC1LI2, EDNRA, ELOA2, ERC2-IT1, EYA3,
F2R, FER1L4, FUT3, GAB1, GAREM1, GJA8, GPD1, H2AC11, H2AC14, H2AC6, H2BC5, H2BC8, H2BC9, H3C10, H3C2, H3C8, HBB, HIVEP2, KIF3C, KIR2DL5A, LAMA4, LOC100290557, LY6G6C, MBL1P, MBNL2,
MED25, MOBP, MRC2, MST1L, MTSS1, MUC8, NNAT, NOD2, NOS1, NPPA, NR4A2, NRCAM, NUP214, PCLO, PDE4DIP, PDE8B, PIK3IP1, PLCH1, PLD2, PMFBP1, PPIL2, PRDM2, PRELP, PRMT2, RABEP2,
RANBP3, RASAL2, REEP2, RTEL1, SCG5, SERPINI1, SLC22A1, SMAD3, SPAG16, SPTLC3, SRC, SULT4A1, TAPT1, TCF3, TFF2, TGFB1, TIMM8A, TMPRSS3, TONSL, TRIM36, TSPAN2, XYLB, ZBTB20, ZER1, ZNF345

Down-regulated or lower (100):
ADORA3, MRM1, HAL, CTH, CACNA2D3, NINJ2, NCALD, FJX1, ADGRE1, CCR2, APOBEC3C, CHML, ZHX2, TTC27, CCL20, CBS, KCNA3, RETN, CD1C, PSAT1, SNAI1, KIF17, PLPPR3, GRWD1, SLC16A10,
ANKRD55, FAM86B1, SMYD5, ADTRP, SETD1A, GAA, SLC7A5, NCS1, INHBE, TRPV6, WNT10B, BATF3, PPP4R3B, PCOLCE2, PRTN3, SLC27A5, SIGLEC9, SLC12A7, APOL6, P2RY6, DHRS9, CCDC86, COL9A2, EEF2KMT, FCER2,
RHOH, BCL11A, DNAL4, RNASE2, BTBD18, PNOC, ORM1, TRAC, TRIB3, MAK16, MS4A6A, CATSPERZ, TAB1, CD1D, MINAR1, CCL2, STC2, AEN, SLC1A3, IRF8, DDN, PRKCZ, CUX2, RNPEPL1, FSTL3,
PFN2, KLRG1, IGLL3P, CHST10, POM121, TGM5, SLC7A11, MYC, METTL8, ID3, TXLNG, RNH1, GABRB2, SERPINB2, COL15A1, HYAL3, CTSG, TERT, LAMB3, LZTR1, SLC39A14, IL1R2, SEMA3G, CHAC1, GDAP1
